Gene list: iohexol-5704
Species: Homo sapiens
Database: Harmonizome dataset CMAP Signatures of Differentially Expressed Genes for Small Molecules
Set type: small molecule perturbation
Association: gene-small molecule associations by differential expression of gene following small molecule perturbation
Measurement: gene expression by microarray

Increased expression (99):
- ACOXL (acyl-CoA oxidase like)
- ADAM5 (ADAM metallopeptidase domain 5 (pseudogene))
- ADAMTS9 (ADAM metallopeptidase with thrombospondin type 1 motif 9)
- AFF2 (ALF transcription elongation factor 2)
- AQP3 (aquaporin 3 (Gill blood group))
- ATP9B (ATPase phospholipid transporting 9B)
- BAZ1B (bromodomain adjacent to zinc finger domain 1B)
- BEGAIN (brain enriched guanylate kinase associated)
- BEST2 (bestrophin 2)
- C8orf17 (chromosome 8 putative open reading frame 17)
- CALB2 (calbindin 2)
- CAMK2B (calcium/calmodulin dependent protein kinase II beta)
- CCL27 (C-C motif chemokine ligand 27)
- CD3D (CD3 delta subunit of T-cell receptor complex)
- CDC14B (cell division cycle 14B)
- CLCN4 (Cl-/H+ antiporter 4)
- CLDN15 (claudin 15)
- CLEC5A (C-type lectin domain containing 5A)
- COL11A1 (collagen type XI alpha 1 chain)
- CYLD (CYLD lysine 63 deubiquitinase)
- CYRIB (CYFIP related Rac1 interactor B)
- DNAJC4 (DnaJ heat shock protein family (Hsp40) member C4)
- EFNB3 (ephrin B3)
- FAM30A (family with sequence similarity 30 member A)
- FGF18 (fibroblast growth factor 18)
- FGL1 (fibrinogen like 1)
- FLJ11292
- GABRA1 (gamma-aminobutyric acid type A receptor subunit alpha1)
- GABRA2 (gamma-aminobutyric acid type A receptor subunit alpha2)
- GPR153 (G protein-coupled receptor 153)
- GRIP2 (glutamate receptor interacting protein 2)
- HIC2 (HIC ZBTB transcriptional repressor 2)
- HNRNPM (heterogeneous nuclear ribonucleoprotein M)
- IGLJ3 (immunoglobulin lambda joining 3)
- IL11 (interleukin 11)
- IL11RA (interleukin 11 receptor subunit alpha)
- IMPG2 (interphotoreceptor matrix proteoglycan 2)
- KCNH2 (potassium voltage-gated channel subfamily H member 2)
- KIR2DS1 (killer cell immunoglobulin like receptor, two Ig domains and short cytoplasmic tail 1)
- LAT2 (linker for activation of T cells family member 2)
- LOC100131510
- LUZP1 (leucine zipper protein 1)
- MAGI2 (membrane associated guanylate kinase, WW and PDZ domain containing 2)
- MECOM (MDS1 and EVI1 complex locus)
- MMP13 (matrix metallopeptidase 13)
- MOGAT2 (monoacylglycerol O-acyltransferase 2)
- MSH6 (mutS homolog 6)
- MUC3A (mucin 3A, cell surface associated)
- MYT1L (myelin transcription factor 1 like)
- NEUROD4 (neuronal differentiation 4)
- NMT1 (N-myristoyltransferase 1)
- NOD2 (nucleotide binding oligomerization domain containing 2)
- NOTCH2 (notch receptor 2)
- NPHS2 (NPHS2 stomatin family member, podocin)
- OR10H1 (olfactory receptor family 10 subfamily H member 1)
- OVOL1 (ovo like transcriptional repressor 1)
- P2RX2 (purinergic receptor P2X 2)
- PAPPA2 (pappalysin 2)
- PARD3 (par-3 family cell polarity regulator)
- PHOX2A (paired like homeobox 2A)
- PIP5K1A (phosphatidylinositol-4-phosphate 5-kinase type 1 alpha)
- PLCD1 (phospholipase C delta 1)
- PRSS3 (serine protease 3)
- PSD3 (pleckstrin and Sec7 domain containing 3)
- RAB3A (RAB3A, member RAS oncogene family)
- RBFOX1 (RNA binding fox-1 homolog 1)
- RGS12 (regulator of G protein signaling 12)
- RSPH14 (radial spoke head 14 homolog)
- SEMA3B (semaphorin 3B)
- SHFL (shiftless antiviral inhibitor of ribosomal frameshifting)
- SLC17A2 (solute carrier family 17 member 2)
- SLC35C1 (solute carrier family 35 member C1)
- SNCAIP (synuclein alpha interacting protein)
- SOX15 (SRY-box transcription factor 15)
- SOX30 (SRY-box transcription factor 30)
- SPATA6 (spermatogenesis associated 6)
- SV2A (synaptic vesicle glycoprotein 2A)
- SYNJ1 (synaptojanin 1)
- SYT13 (synaptotagmin 13)
- SYT5 (synaptotagmin 5)
- TAS2R1 (taste 2 receptor member 1)
- TBC1D2 (TBC1 domain family member 2)
- TCP10L3 (t-complex 10 like 3 (pseudogene))
- TDRKH (tudor and KH domain containing)
- TEX14 (testis expressed 14, intercellular bridge forming factor)
- TMEM242 (transmembrane protein 242)
- TMPRSS4 (transmembrane serine protease 4)
- TP53I11 (tumor protein p53 inducible protein 11)
- TPSG1 (tryptase gamma 1)
- TRD (T cell receptor delta locus)
- TRIM3 (tripartite motif containing 3)
- TRPV1 (transient receptor potential cation channel subfamily V member 1)
- TSHR (thyroid stimulating hormone receptor)
- URB1 (URB1 ribosome biogenesis factor)
- VCL (vinculin)
- VLDLR (very low density lipoprotein receptor)
- VPS53 (VPS53 subunit of GARP complex)
- ZFHX2 (zinc finger homeobox 2)
- ZMIZ2 (zinc finger MIZ-type containing 2)

Decreased expression (96):
ZNF506, KCNMB3, FLRT3, S100A2, MAP2, VIM, SPATA1, ZDHHC14, IFT54, S100A9, CHST2, SLC16A10, OPRPN, BMP15, NOS1AP, CHML, CAPN5, CD70, OCA2, RARRES2, VGF, IL2, H2AC14, ACSL5, TREM1,
LRP2, ZNF750, SLC25A21, SLC2A9, PER3, ATP10D, CCP110, NRGN, UNC93B1, PDPR, REPS2, RNF39, ALPK1, TGFBR1, ACTL8, CSRP3, NALF1, FSTL3, CA11, FUZ, CXCR2, SCN10A, CRIP1, APLP1, FURIN,
LRRTM2, POLM, ITPKB, CENPQ, ATP8B2, PODNL1, AFAP1, CLEC4E, CHST10, HOXD11, ALS2CL, TNS2, ARMC6, FARP2, IFIT1, CRELD1, LONRF3, SEMA4A, ALOX15, CLIP4, PADI1, PSG4, KIAA0319L, FRMD1, MDM4,
AHDC1, PRR4, MMRN2, RLN1, VPS33A, DFFB, ABCC2, RIN2, PDE8B, FLCN, GPATCH2L, KLF3, HOXC8, LSM14B, RUSC2, GSTCD, ADCY7, TTBK2, EPX, MAPK12, TSC22D4
